BE-59-WG31_0.1uM
Homo sapiens, Harmonizome dataset NIBR DRUG-seq U2OS MoA Box Gene Expression Profiles

Dose=0.1uM, 3-(4-Methyl-1H-imidazol-1-yl)-N-(4-methyl-3-((4-(pyridin-3-yl)pyrimidin-2-yl)amino)phenyl)-5-(trifluoromethyl)benzamide, Abl Kinase Inhibitors;Bcr-Abl Kinase Inhibitors;Inhibitors of Signal Transduction Pathways targeting ABL1 (Novartis, 10256418)

Link: https://pubchem.ncbi.nlm.nih.gov/compound/10256418
Set type: drug perturbation
Association: gene-drug perturbation associations by differential expression of gene following drug perturbation
Measurement: gene expression by RNA-seq

Increased expression (39):
TIMP1, COX8A, TAGLN, TGM2, UPP1, MT2A, MRPL14, S100A2, PFDN2, EIF6, UBC, S100A6, MTLN, BOP1, RSL1D1, HMGA1, LMNA, LGALS1, NOP16, SNRPB, STMN4, ZNF593, CARD19, NDUFAF8, KISS1,
TRAP1, KRTAP2-3, SNU13, ATOX1, TMEM147, YIF1A, S100A9, UBA52, LSM7, RPLP1, EIF4EBP1, FAM50A, LOC112694756, KRT18

Decreased expression (15):
CLPTM1L, RIPOR2, BMP4, TMSB4X, TPM1, STMN1, FTH1, HINT3, EDIL3, CRYAB, WTAP, NFKBIA, MN1, PLXNB1, FAR1
